Organism: Homo sapiens
Source: CM4AI KOLF21J CRISPRi Gene Perturbation Atlas, Harmonizome

Up-regulated genes (277):
OR56A3 DRG2 GNG8 MEI1 MICALL1 CHRNG CROCC2 RAG2 DYNLT2B OPRL1 STAB1 PCDHB10 GABRR1 DMRTB1 TPPP POLR3C CCDC17 H4C15 CD38 CST11 RALBP1 RSPH1 EBLN1 GYS2 MMP28
LRRC66 ZNF324B KLRF2 GTF2A1L GATA6 RGS4 TRMT5 NMUR2 CLCA4 ACP7 CPB2 HRH1 LMOD3 PCNX4 NLRP5 C6orf58 EOMES CSF1R ANKK1 ARHGAP6 ATP1B1 PCDHB12 CIART ONECUT3 DLL4
TEKTL1 OR6B1 SAMD11 ACOD1 EPPIN ACRBP SPINT4 NPR3 RASA4B TM4SF19 PTGDR CD3E TULP2 FETUB PI16 IFI35 RDH13 TEX38 ZG16B CHD4 DYNAP SLC44A5 CDH5 PCSK1 TNFRSF10D
SHC4 CLCF1 PERM1 IL1R1 NFATC4 ARGFX CYP2U1 ECHDC1 KIF4B CHST5 S1PR5 IGFBP3 CDH22 CMTM3 PCDHGA4 TLR5 SPAG6 NR5A2 AKR1D1 TRIP11 KLRF1 RORC MAD2L1BP EXD1 ARMC12
HIPK4 RAMP3 PARP10 PITPNM2 ZNF345 TRMT11 THSD1 SPOP TCEA2 CLEC2A SOX10 SYT14 ZCCHC14 RASGRP3 OR2F1 SERTM1 CSAG2 AADACL3 PFN4 LBHD1 QTRT1 FAM177B SHOX PRLR RHOXF2
EMILIN1 VCX3B ACAN DLGAP3 UGT1A8 PRELP LRRC47 B4GALNT2 ADAM33 PABPC1L2A LYPD5 NGEF GLE1 SAXO5 AIPL1 GADL1 BAHCC1 PDF PGBD4 DPF2 BARX1 MICOS13 P2RY8 GSG1 ABCG5
MMP19 CX3CR1 P2RX1 PIP PSKH2 TGM1 LIMS3 CHRNB4 ERVV-1 CLCNKA TNMD ABCC3 CFAP157 PC BTNL8 OR9K2 C1orf216 GJC2 SNAP29 SLC25A2 ADGRG3 LGR6 C7orf78 C1QTNF1 ELAVL3
IRX5 TNFSF9 KLK14 SERPINB3 SHE COL17A1 NPIPA8 GYPE CD7 GORAB HABP2 AQP7 H4C12 DUSP26 GSDME PRICKLE4 ELAVL4 NFE2 FPR1 GOLGA8M DUSP29 MGAM SPATA9 DCTN3 KCNAB3
TMEM271 CAPN9 ADRB2 DBNDD1 DAPL1 POPDC2 AMBP TRPM1 SOX1 GOLGA6L4 NIBAN3 ALDH3A1 TF RNASE1 ABCA2 NRSN1 TMEM100 GTF2E2 CPHXL OSGEPL1 SACK1G DRC5 TNFRSF13C FXYD3 RSRC2
GOLGA8T AMY2B CELA2A SPDYE2B SIDT1 NLRP7 SPMIP10 CUL9 GPR26 TNR ADAM10 NBPF14 EXTL1 POF1B H2BK1 TMEM225B EPC2 ZNF843 ACR ZPBP ZNF713 CBX4 RRAS2 NPY1R MCM2
POP4 TSEN15 IZUMO1 CCN5 SPRY1 CPA2 CBX8 BTNL2 LIN7A CDC25A CAPN14 MORN5 PPP1R3G GC PAFAH1B2 RABGGTB KCNH4 INHA CFB CXCL2 SNAI2 SLC39A5 CUX2 IRX4 SLIT1
PDCD1 TRAF3IP3

Silenced gene: BGN
